Gene list: Temuterkib_HS-578T
Species: Homo sapiens
Database: Harmonizome dataset Tahoe Therapeutics Tahoe 100M Perturbation Atlas
Description: Temuterkib perturbation in HS-578T cell line (Tahoe Therapeutics)
Set type: drug perturbation
Association: gene-drug perturbation associations by differential expression of gene following drug perturbation
Measurement: gene expression by RNA-seq

Increased expression (100):
- SPARC (secreted protein acidic and cysteine rich)
- VEGFA (vascular endothelial growth factor A)
- ASPH (aspartate beta-hydroxylase)
- COL6A3 (collagen type VI alpha 3 chain)
- MYH9 (myosin heavy chain 9)
- HSPA5 (heat shock protein family A (Hsp70) member 5)
- IGFBP3 (insulin like growth factor binding protein 3)
- HSP90B1 (heat shock protein 90 beta family member 1)
- LOXL2 (lysyl oxidase like 2)
- CDH13 (cadherin 13)
- EEF2 (eukaryotic translation elongation factor 2)
- CALR (calreticulin)
- ENO1 (enolase 1)
- CALU (calumenin)
- PLEC (plectin)
- ITGB1 (integrin subunit beta 1)
- CANX (calnexin)
- PRELID2 (PRELI domain containing 2)
- RPS6 (ribosomal protein S6)
- TRIO (trio Rho guanine nucleotide exchange factor)
- CTNNA1 (catenin alpha 1)
- TPM3 (tropomyosin 3)
- MAP4 (microtubule associated protein 4)
- COL5A1 (collagen type V alpha 1 chain)
- FAT1 (FAT atypical cadherin 1)
- YWHAE (tyrosine 3-monooxygenase/tryptophan 5-monooxygenase activation protein epsilon)
- HSP90AA1 (heat shock protein 90 alpha family class A member 1)
- PTK2 (protein tyrosine kinase 2)
- KCNMA1 (potassium calcium-activated channel subfamily M alpha 1)
- MSN (moesin)
- RABGEF1 (RAB guanine nucleotide exchange factor 1)
- BNIP3L (BCL2 interacting protein 3 like)
- LIMS1 (LIM zinc finger domain containing 1)
- HSP90AB1 (heat shock protein 90 alpha family class B member 1)
- KTN1 (kinectin 1)
- TPT1 (tumor protein, translationally-controlled 1)
- SPOCK1 (SPARC (osteonectin), cwcv and kazal like domains proteoglycan 1)
- PLOD2 (procollagen-lysine,2-oxoglutarate 5-dioxygenase 2)
- ECE1 (endothelin converting enzyme 1)
- ZBTB38 (zinc finger and BTB domain containing 38)
- CAMTA1 (calmodulin binding transcription activator 1)
- TBC1D22A (TBC1 domain family member 22A)
- CTSB (cathepsin B)
- DPYSL2 (dihydropyrimidinase like 2)
- HSPD1 (heat shock protein family D (Hsp60) member 1)
- HSPA9 (heat shock protein family A (Hsp70) member 9)
- HIVEP2 (HIVEP zinc finger 2)
- HNRNPA2B1 (heterogeneous nuclear ribonucleoprotein A2/B1)
- IMMP2L (inner mitochondrial membrane peptidase subunit 2)
- CALM2 (calmodulin 2)
- MACF1 (microtubule actin crosslinking factor 1)
- COL3A1 (collagen type III alpha 1 chain)
- VMP1 (vacuole membrane protein 1)
- ERRFI1 (ERBB receptor feedback inhibitor 1)
- PABPC1 (poly(A) binding protein cytoplasmic 1)
- COL1A2 (collagen type I alpha 2 chain)
- PGM3 (phosphoglucomutase 3)
- HSPA8 (heat shock protein family A (Hsp70) member 8)
- CSNK1A1 (casein kinase 1 alpha 1)
- EEF1G (eukaryotic translation elongation factor 1 gamma)
- HNRNPA1 (heterogeneous nuclear ribonucleoprotein A1)
- SERINC3 (serine incorporator 3)
- TNS1 (tensin 1)
- EIF4B (eukaryotic translation initiation factor 4B)
- RPS8 (ribosomal protein S8)
- SAMD4A (sterile alpha motif domain containing 4A)
- EGFR (epidermal growth factor receptor)
- APP (amyloid beta precursor protein)
- LAMC1 (laminin subunit gamma 1)
- TPM4 (tropomyosin 4)
- DCBLD2 (discoidin, CUB and LCCL domain containing 2)
- NAV2 (neuron navigator 2)
- RPL37A (ribosomal protein L37a)
- IL6 (interleukin 6)
- AGAP1 (ArfGAP with GTPase domain, ankyrin repeat and PH domain 1)
- CDK13 (cyclin dependent kinase 13)
- ZKSCAN1 (zinc finger with KRAB and SCAN domains 1)
- SETBP1 (SET binding protein 1)
- YBX1 (Y-box binding protein 1)
- GFPT1 (glutamine--fructose-6-phosphate transaminase 1)
- DNAJC5 (DnaJ heat shock protein family (Hsp40) member C5)
- OGA (O-GlcNAcase)
- RPL38 (ribosomal protein L38)
- TGFBI (transforming growth factor beta induced)
- ZCCHC7 (zinc finger CCHC-type containing 7)
- EIF4G1 (eukaryotic translation initiation factor 4 gamma 1)
- CAVIN1 (caveolae associated protein 1)
- AGO3 (argonaute RISC catalytic component 3)
- RPL31 (ribosomal protein L31)
- SDC4 (syndecan 4)
- RPS16 (ribosomal protein S16)
- ZNF148 (zinc finger protein 148)
- EFNA5 (ephrin A5)
- UBR5 (ubiquitin protein ligase E3 component n-recognin 5)
- P4HB (prolyl 4-hydroxylase subunit beta)
- TLN1 (talin 1)
- RPS20 (ribosomal protein S20)
- MTDH (metadherin)
- RPS27A (ribosomal protein S27a)
- EEF1D (eukaryotic translation elongation factor 1 delta)

Decreased expression (100):
DPYD, FN1, TMSB10, FNDC3B, INHBA, NKAIN3, TIMP3, MAP1B, SEMA5A, IFI6, MBNL1, DPYSL3, TRPS1, PSD3, TIMP1, SERPINE1, LDHA, MT2A, OSMR, PALLD, ITGA5, ANKRD28, EGR1, GLIS3, MARCKS,
STAT1, KLF7, ZFPM2, CXCL8, SQLE, SLC7A2, MAML2, IFITM3, MTSS1, RBMS3, MX2, FTH1, CALD1, PAPPA, FRMD5, CFB, PLSCR1, BBX, CNTN5, SERPINE2, PFN1, DLG1, IGF2BP2, TFPI, VEGFC,
JAK2, PIEZO2, ROBO1, RIGI, SIK3, SP100, ITPR2, IFI44L, SGIP1, FBN1, HYCC1, MAP3K2, CSGALNACT1, RPL18, ZSWIM6, P3H2, RERE, NFATC2, ANTXR2, ISG15, MMP3, TENM1, ARFGAP3, EVI5, PDE4D,
TSC22D2, LGALS1, ZEB2, SON, PARP14, ZFP36L1, ZBTB20, KLF6, MYADM, CADM1, HDAC9, ICAM1, CALM1, LIPG, AKR1B1, SUPT3H, SAMD9, FAM107B, IFI16, S100A6, PIK3R3, RUNX2, GRB10, NREP, PHLDB2
